CPC006 A375 6H-BRD-K05649647-20.0
Homo sapiens, Enrichr library LINCS L1000 Chem Pert

Set type: genes differentially expressed after treatment with a drug or compound
Resource: https://clue.io/

Up-regulated or higher (83):
- ACP2 (acid phosphatase 2, lysosomal)
- ACTN2 (actinin alpha 2)
- ADH5 (alcohol dehydrogenase 5 (class III), chi polypeptide)
- AKR1B1 (aldo-keto reductase family 1 member B)
- AKR1C2 (aldo-keto reductase family 1 member C2)
- AKT1 (AKT serine/threonine kinase 1)
- ALDH7A1 (aldehyde dehydrogenase 7 family member A1)
- ANP32A (acidic nuclear phosphoprotein 32 family member A)
- AP2S1 (adaptor related protein complex 2 subunit sigma 1)
- APOL3 (apolipoprotein L3)
- ARHGEF3 (Rho guanine nucleotide exchange factor 3)
- ASB4 (ankyrin repeat and SOCS box containing 4)
- ASRGL1 (asparaginase and isoaspartyl peptidase 1)
- ATP6V0E1 (ATPase H+ transporting V0 subunit e1)
- BBLN (bublin coiled coil protein)
- C1orf56 (chromosome 1 open reading frame 56)
- C2CD5 (C2 calcium dependent domain containing 5)
- C5 (complement C5)
- CBLL1 (Cbl proto-oncogene like 1)
- CCDC144A (coiled-coil domain containing 144A)
- CCL25 (C-C motif chemokine ligand 25)
- CDH3 (cadherin 3)
- CDKL1 (cyclin dependent kinase like 1)
- CDKN2D (cyclin dependent kinase inhibitor 2D)
- CFAP410 (cilia and flagella associated protein 410)
- CHST5 (carbohydrate sulfotransferase 5)
- CNTN1 (contactin 1)
- COL8A2 (collagen type VIII alpha 2 chain)
- COQ8B (coenzyme Q8B)
- CORIN (corin, serine peptidase)
- CPED1 (cadherin like and PC-esterase domain containing 1)
- CREB1 (cAMP responsive element binding protein 1)
- CRTAP (cartilage associated protein)
- CZIB (CXXC motif containing zinc binding protein)
- DCAF10 (DDB1 and CUL4 associated factor 10)
- DNAH9 (dynein axonemal heavy chain 9)
- DNMT3A (DNA methyltransferase 3 alpha)
- DNMT3L (DNA methyltransferase 3 like)
- DRD2 (dopamine receptor D2)
- DYNC2LI1 (dynein cytoplasmic 2 light intermediate chain 1)
- ELAVL1 (ELAV like RNA binding protein 1)
- ENSA (endosulfine alpha)
- EPAS1 (endothelial PAS domain protein 1)
- EPN2 (epsin 2)
- FBXL12 (F-box and leucine rich repeat protein 12)
- FERRY3 (FERRY endosomal RAB5 effector complex subunit 3)
- FOXRED2 (FAD dependent oxidoreductase domain containing 2)
- FRS3 (fibroblast growth factor receptor substrate 3)
- FSCN1 (fascin actin-bundling protein 1)
- GABRA3 (gamma-aminobutyric acid type A receptor subunit alpha3)
- GDI2 (GDP dissociation inhibitor 2)
- GGCX (gamma-glutamyl carboxylase)
- GID8 (GID complex subunit 8 homolog)
- GRID2 (glutamate ionotropic receptor delta type subunit 2)
- HCRTR2 (hypocretin receptor 2)
- HDAC1 (histone deacetylase 1)
- HEMK1 (HemK methyltransferase 1, mitochondrial release factors N(5)-glutamine)
- HLA-B (major histocompatibility complex, class I, B)
- HLF (HLF transcription factor, PAR bZIP family member)
- HNRNPAB (heterogeneous nuclear ribonucleoprotein A/B)
- HSD17B11 (hydroxysteroid 17-beta dehydrogenase 11)
- ITGA4 (integrin subunit alpha 4)
- JPT2 (Jupiter microtubule associated homolog 2)
- JUN (Jun proto-oncogene, AP-1 transcription factor subunit)
- MAIP1 (matrix AAA peptidase interacting protein 1)
- MNAT1 (MNAT1 component of CDK activating kinase)
- NCR1 (natural cytotoxicity triggering receptor 1)
- PLS1 (plastin 1)
- POLD4 (DNA polymerase delta 4, accessory subunit)
- POLE2 (DNA polymerase epsilon 2, accessory subunit)
- PPARG (peroxisome proliferator activated receptor gamma)
- RPA2 (replication protein A2)
- SLC25A13 (solute carrier family 25 member 13)
- SLC27A3 (solute carrier family 27 member 3)
- SMNDC1 (survival motor neuron domain containing 1)
- TCERG1 (transcription elongation regulator 1)
- THAP11 (THAP domain containing 11)
- TPM1 (tropomyosin 1)
- TRAPPC3 (trafficking protein particle complex subunit 3)
- UBE2C (ubiquitin conjugating enzyme E2 C)
- UBQLN2 (ubiquilin 2)
- VEGFA (vascular endothelial growth factor A)
- YJU2 (YJU2 splicing factor homolog)

Down-regulated or lower (12):
- CADM4 (cell adhesion molecule 4)
- CASP3 (caspase 3)
- CCNL2 (cyclin L2)
- DAXX (death domain associated protein)
- DBI (diazepam binding inhibitor, acyl-CoA binding protein)
- DNAJC1 (DnaJ heat shock protein family (Hsp40) member C1)
- ETV5 (ETS variant transcription factor 5)
- HADHA (hydroxyacyl-CoA dehydrogenase trifunctional multienzyme complex subunit alpha)
- HFE (homeostatic iron regulator)
- HSPH1 (heat shock protein family H (Hsp110) member 1)
- MELK (maternal embryonic leucine zipper kinase)
- NMT1 (N-myristoyltransferase 1)
